CTSZ
Homo sapiens, CM4AI KOLF21J CRISPRi Gene Perturbation Atlas, Harmonizome

Up-regulated genes (225):
ACOT1, ACSM1, ADAD2, ADAMTSL4, AKAIN1, ALOX15B, ANKRD34B, ANKS4B, ARSF, ART4, ASB4, ASCL1, B4GALNT1, BARX1, BCL10, BHMT2, BSPH1, C10orf90, C17orf107, C21orf140, C2CD4B, C3AR1, C3orf85, C6orf141, C6orf58,
CABP4, CACNA2D3, CALML6, CARD9, CBR4, CBY2, CCDC159, CCDC197, CCL27, CCNB3, CCR7, CD7, CDC20, CDHR5, CELA2A, CELF3, CFAP45, CFAP54, CFHR3, CHST10, CKAP2, CPEB1, CSNK2A2IP, CSPG5, CSTA,
CTHRC1, CTSE, CTSK, CTSS, CXCL13, DAO, DCSTAMP, DDX4, DENND1A, DEPDC1B, DERPC, DLGAP2, DMRTB1, DNAJC16, DNASE2B, DRD2, DSPP, DTNBP1, DUOX1, DUXB, EGLN2, EIF4E1B, ELOVL4, ENTPD8, ERICH3,
ERLN, ERMN, EXOC6, FAM81B, FIMP1, FMOD, FOLR2, FOXC1, GALNT10, GALR2, GGN, GIMAP4, GK5, GLTP, GNG8, GNRHR, GOLGA8O, GPD1, GPR137B, GPR52, GRM4, GRM8, HK2, HSPA1L, HTR4,
IGFL3, IL16, INPP5D, IRF5, ITGAD, ITGBL1, JCHAIN, JSRP1, KANSL1, KBTBD8, KCNH2, KIFC1, KLHL34, KRABD1, LBX2, LCN10, LGALS4, LLGL2, LOC124903372, LRRC38, LRRC71, LRTM3, MAJIN, MAP1LC3C, MBOAT4,
MCF2L, METTL3, MISP, MOV10L1, MSANTD5, MYPN, NAB2, NCMAP, NEB, NLGN4X, NPR3, NR4A3, NUTM2D, OCM, ODF1, OR13H1, OR52K1, OR5H2, OR6F1, ORAI2, OTUD6A, OVOL3, P2RY13, PATE1, PCDHB6,
PCOLCE, PECAM1, PGLS, PLA1A, PLA2G4B, PLPP3, PLVAP, PMP2, PNMA6E, POSTN, PPDPFL, PRKX, PROZ, PRSS33, PRXL2C, PTH1R, PVRIG, RAB40AL, RAG2, RAMP2, RAPSN, RFPL3, RGCC, RGPD3, RIMBP2,
RIPOR3, RPGR, RSPH6A, SCNN1G, SHD, SHTN1, SLC22A13, SLC2A2, SLC31A2, SLC35E1, SLC4A1AP, SMCO3, SMPX, SOX14, SOX8, SPATA31H1, SPINK9, SPINT3, SSTR1, SYTL4, TCF21, TDRD10, TDRD9, TGM4, THTPA,
TLR6, TM4SF18, TMEM151A, TMEM217, TMEM275, TMEM69, TNFSF10, TOMT, TRIM25, TRPV5, TST, TTR, TUBA3E, UCMA, UGT2B4, UPF2, VSTM1, VSTM2A, VSX1, VSX2, VTCN1, WNT10B, ZNF214, ZNF436, ZSWIM4
